GSE139540 0 V 1 MENADIONE HUMAN
Homo sapiens, Enrichr library RummaGEO DrugPerturbations 2025

Study: GSE139540
Set type: genes differentially expressed after treatment with a drug or compound
Resource: https://rummageo.com/

Up-regulated or higher (469):
DYRK3, DUSP12, TXLNA, ZNF672, MSH6, TMEM185B, UCK1, SYAP1, SCAND1, MT2A, SLC46A3, SLC2A8, NXF1, RIC8A, RINT1, TXNDC15, SMURF2, PPP3CA, GLIPR1, XKR6, MICAL2, PRMT6, NSMAF, NEK4, GNPNAT1,
ZFP37, SARM1, MTMR2, WWC2, TRIM44, PLBD1, PPP2R1B, FBXO30, PRDM8, MGST2, CHML, CDKN2B, SMARCD1, CA13, MARCKSL1, SEPTIN8, ARHGAP31, MCRIP2, SLCO3A1, ICA1L, ACAA2, MLKL, MX1, IP6K1, IPO8,
PPP1R18, TRAPPC11, VPS26A, ZNF566, ZBED8L, SLC38A5, FUT4, SERPINE1, MCCC2, TCEAL1, SLC43A1, MIOS, GDF11, USP14, PPP2R3B, DAPK1, NFKBIZ, NFRKB, MARS2, PPP1R3B, ECPAS, CGAS, GTF3C6, FAM91A1, PLAG1,
MCTP1, ZFP69B, RORA, MTPAP, HOXC8, GOLGA1, DLL1, MT1X, GNPDA1, NUDT19, PRKCQ, CUL2, GTPBP10, LIX1L, ZNF737, RPP25, MPZL1, SEMA3D, INPP5E, NAV3, GDI2, HRNR, TMEM14C, AKT3, NRP2,
CASP4, ZNF189, SRFBP1, GPT2, PITX2, TMUB1, BCL2, ALDH2, BAK1, CHIC2, PKN3, FASTKD1, TEX10, TUSC1, NDOR1, FSBP, THNSL1, SNN, C9orf78, C6orf120, GOLM1, DGKE, PBX3, LEF1, TDRD7,
ARHGAP29, KCTD20, WAC, PLCG1, GSTM3, ST6GALNAC4, EXOSC2, MOAP1, RRP1B, ZNF785, CCDC28B, RNF145, USP28, CDKN2AIP, AFG2B, TXLNG, ABCF2, AXL, SLC35A4, LIN9, PDE4D, SLC31A1, ACE, SMARCA4, CREM,
MCFD2, ZNF234, TANK, SNAP23, TMEM62, RASA2, RNF19A, SOWAHC, GSPT1, DCAF13, SPSB1, PRXL2C, GALNT6, OPCML, MCL1, MVB12B, BTBD10, SUV39H2, ZNF260, ST3GAL1, ALDH9A1, OVCA2, H2BC9, FRAT2, PPP1R15A,
CAPZA2, SSR3, PMPCA, GCDH, PHYH, ZNF107, PPP4R3A, TRABD2A, B4GALNT3, COG5, LRRC8D, PDCD4, CASP6, HNRNPA3, TRMT6, CRYZ, ANAPC13, ZER1, DLC1, RTF1, MTDH, PARP10, AGTPBP1, PIGQ, ABL1,
ACSL1, MIMS2, NEMP2, MOB3C, ZFP36L1, ACKR4, ENTPD2, CALB2, VPS50, ZNF268, DGKI, IFI16, TMEM65, FRMD6, ZNF550, MAP4K5, TECPR1, UAP1L1, TRUB2, NPDC1, ZNF440, CHLSN, FEZ2, CTSC, NUDC,
ARSJ, CTSL, TNPO3, UBP1, ZNF655, HADHA, CTTNBP2NL, PELI3, CDK17, TOR1A, IRAK1, ZNF514, SERPINB9, MAGI2, TOGARAM1, BICD2, STRADB, LPCAT1, ANKS6, IPPK, FAM174B, KLHL18, ZNF738, NFATC2IP, ERAP1,
GUF1, SYK, DRC9, STAU2, OPLAH, ZNF250, SLC25A13, PODXL2, UROD, DDAH1, RBPMS, SUPT20H, SEMA3A, DUSP7, ANTXR2, CDC42SE1, RBM19, GPNMB, TMEM268, TOP1MT, COL27A1, RHOBTB1, ADCK2, ZNF782, FOXP1,
ZEB1, CEBPA, MOCOS, SHROOM1, TNFRSF14, MEX3A, RALGDS, KCTD15, CARD6, LARGE1, GPR107, TAF7, SLC38A6, MED22, ZNF567, STAT6, HACD3, ZNF394, RB1CC1, ETS1, ZFTRAF1, GAB2, ZNF765, FXN, CYB561D1,
ZNF23, TXNIP, TARS2, NUB1, ASB1, JUN, LGR4, MMP14, RNFT1, PPY, SCAMP5, CIZ1, LDHD, TBC1D1, ZNF502, LMO7, CSRP1, FKBP11, NCBP1, ZNF572, ZNF345, ZFP30, TSHZ1, GIGYF1, NXPE3,
PGAM4, KATNB1, ZNF675, TM9SF3, ERP44, EFL1, C2CD2, NEDD4, USP1, GALK2, GPX8, EIF1AX, VDAC3, RWDD4, SH3BP5L, RAB33B, SMAGP, SENP1, ZNF493, ZNF506, DMRT2, MED12, WDR37, B3GAT1, KCNAB2,
CNOT2, KLC3, PGAP4, GOLGA2, STRIP2, SURF4, WARS2, SPRYD4, UGT8, ZBTB34, TMLHE, RBMXL1, FPR3, EXD3, EQTN, TRIM4, HBEGF, SLC75A1, CORO2A, RAB14, PCDH18, POP7, TMEM106C, CGREF1, MT1G,
SLC1A4, POMT1, AIDA, RGS4, EDEM1, ZNF850, ARHGEF28, BACE2, ABCA3, TMEM145, LIMCH1, BARHL1, TIPARP, RPS6KL1, MAP1LC3B, PSMD2, GFPT2, RAP1B, IL13RA2, ZDHHC11, CNTRL, BDH1, SMARCA2, YIPF4, FHAD1,
HSPA4L, TSPYL4, CRAT, FMNL2, SPG21, HDAC9, POLR2J, MSANTD3, DGKG, RABL6, RIOX1, PRKCI, NOL8, ZNF10, SLC27A4, ANGEL2, AXIN1, CMTM3, PTDSS1, F8A2, MANSC1, RYR2, IVNS1ABP, CORO1C, TENM3,
GLRX, GLE1, UAP1, OXCT1, UCP2, PSMD5, USP20, POU2AF3, GLYR1, CHPF2, TOX4, AASS, ZHX1, ITGB1, AIF1L, ZNF878, TBC1D13, C1QTNF1, ASB6, MIGA2, H1-3, HERC6, MON1B, SPRY2, EXO5,
SLC27A2, FXR2, TFE3, ABCC5, SH2B3, UPP1, AOC3, IGHMBP2, TGM2, F8A3, NAA50, TPP2, ANKRD13A, CACNA2D1, EIF2AK4, MXD1, LRRC4, COMMD7, NES

Down-regulated or lower (763):
MKX, GAS6, TRIB1, PIM3, TBC1D8, MTCH1, ATP2B4, KATNAL1, SOWAHB, HYCC1, PLPP6, FERMT2, PMFBP1, SLC19A1, PAPSS2, BRD2, EDA, ABHD10, PRKG2, CARS1, MTMR9, BEX2, ARK2N, FAM171B, DPY19L1,
ABCA7, UNC13A, NKX6-1, RAC2, DNMBP, DACT1, CDK5R2, HDAC6, STK39, TRPV4, ZNF530, CYP4F22, PRKAA2, GPRC5C, COL21A1, CKAP2L, SH2D4A, TSPAN18, TMEM125, SMAD3, CDK2AP1, POLR3B, FOXK2, FANCI, ZNF512B,
MAPK1, PTPN6, TUBB8B, SLC39A9, HIRA, ATXN1, PLEKHG6, STING1, STT3B, RDM1, CASK, TAB2, VAMP8, SRBD1, AKAP6, ATG12, ARHGEF39, FAF2, MALT1, PALLD, GALNT1, TMT1B, EPOR, PSD2, MIDN,
FSTL1, TBX18, MYO5C, ATE1, MAPK8IP2, MFN2, SLIT2, KLF14, SLC5A5, FAM168B, OGDHL, CAV2, CDA, WDTC1, NFKB2, SMPDL3B, ZBTB5, TANK, KDELR3, SCRN1, OR51B2, HTR7, MAGEB17, SEPSECS, TTK,
ZNF608, ELOVL5, ELAPOR2, GRHL2, TDG, SPTSSB, PLEKHG1, FRRS1, TEX2, DSG2, RGS6, BMP5, CSDE1, COL6A2, PYGL, SMIM10L2B, KIF5C, MPG, HCN4, KCNS3, CDC27, TTC3, RTL8C, CDH15, TJP2,
KIF18A, HSPB8, VPS35L, FGFBP1, ASIC1, SPOPL, GPD2, MCAM, ESRP1, RORA, NTSR1, DHX40, RNASE1, AMIGO2, TRIM37, CTR9, ITGA3, PDLIM1, STOM, FGF13, ATF3, CYP24A1, ABCC2, HMGCS1, HEYL,
NPNT, HSPH1, C1QL4, ANKRD24, PLEKHG4, EME1, PLCD3, EML1, LPAR1, TSPAN14, DDX60L, LHX2, ZNF134, KIF13A, ELMOD2, MICALL2, AKR1B10, EOMES, ASRGL1, CDC42BPG, RACGAP1, DRC4, PJA2, FCHO1, MYO1E,
PHOSPHO1, RHPN2, MAOB, ID2, RIBC2, COIL, LIPH, ICE2, KANSL1, ARHGAP27, LTBP3, TULP3, ARF6, PDCD11, PHTF2, SASS6, GALNT14, SERPINB5, NXN, RTTN, IQGAP1, RAB26, GBX2, GPAT2, HLTF,
TGFA, ARMH3, SKIC3, PPP1R14C, FLRT3, MMACHC, HAS3, FAM234B, CSTB, C3orf80, REEP1, AEBP2, GRB14, AP1M2, GALNT10, ARFIP2, SIPA1L2, PTOV1, SYNJ2BP, ALCAM, H1-0, UBASH3B, OSMR, MARVELD3, DOCK9,
EPHX1, LYPD6B, PRKCA, ESPN, ODAD2, GOLT1A, MYBL2, DLGAP5, L1CAM, ASF1B, ADIRF, ATMIN, RGS9BP, ZNF280A, MBTD1, BAIAP2, HSH2D, SRSF6, SH3BP4, FIP1L1, SRP54, PRRX2, PBX1, RRAS, RSPH3,
ADAM9, CYB5B, MID1IP1, GPBP1L1, PCGF1, SLC7A8, GLCE, STMN3, SOCS6, PDS5A, NACAD, PFKP, CHUK, FTO, DBNDD1, NR1D2, MARVELD2, GNAI1, CSTA, CCND1, HERC5, CALHM2, LBR, HPSE, GPR55,
STON1-GTF2A1L, TNFRSF19, KLK5, DUSP4, PTPMT1, TTC7B, DNAJC14, TMED10, LGALS3BP, NPEPPS, MSRB3, SLF2, YME1L1, SLC27A6, DUSP9, SLC43A3, DDIT4L, PDE2A, ABCB1, HLA-DRB3, HOOK2, FXR1, GJB2, RBMS1, TCERG1,
F11R, STN1, GSDMC, PARM1, CCDC184, G2E3, MAP2K4, SLC7A5, TMEM181, SCUBE1, GJB3, SEPTIN9, CDC42EP4, ACOT11, HS6ST2, BRK1, DCXR, CLMN, MEGF6, ADAM21, SEC23IP, NGFR, EMC1, SLC38A1, HDLBP,
GMNN, PDGFC, MYCBP2, VPS4B, SDK1, SHTN1, NEIL3, ERMP1, CDC25B, SDC4, DNAJC15, IRX4, SRD5A1, WSB2, SNX31, RARG, B3GNT2, FBN3, MMP15, CPE, HMGA1, KIRREL2, BCL2L1, MAEA, ANKRD22,
DYNLL2, HMGCR, MBTPS1, SOX9, MTHFD2, ASAP2, ELOVL3, MAFG, RTKN2, EI24, EFCC1, HEY2, VAV1, ABHD11, NUP62CL, TNFRSF1A, TNRC6A, ZNF664, FAM3C, CXXC5, TMEM200A, VWDE, BCAR3, DLAT, GNG4,
DTX1, MCUR1, SYT7, RCC2, TERF2, NALF2, CHST2, HS3ST6, GCSH, OSBPL3, HPSE2, SH2D5, PDGFB, CYP2J2, SERINC2, RASSF3, RIPK2, METAP2, IRF2BPL, TM9SF2, NOLC1, LAPTM4B, AP3D1, METAP1, PPP1CB,
CRYBG2, AMPD3, CARMIL1, ADIPOR2, TMOD3, F2R, TSC22D1, FRMD5, SLC39A11, TENT5B, SUN1, EPS8L2, SCG2, ARMC3, PFKL, ATP8B2, ETNK2, MOCS1, BCL2L13, AP1S3, MFAP3, KIAA0319, F3, PPP3R1, OSBPL6,
THBS1, WWTR1, DCLK1, HES2, IER3, SLC6A17, UBE2O, ANXA11, PDE4B, EPDR1, KLF5, GJB5, SH3TC2, TRIM72, IRX3, NR2F2, NAPG, KIF20A, FXYD2, DCBLD2, NKX1-2, WASF1, LMAN1, SMIM3, SLC22A23,
PRB3, UBQLNL, NDRG3, LMNA, ADAMTS10, TFRC, MCM5, FNDC10, FBXO21, TRIM25, SMC6, STIM2, SLC16A5, MYO5B, EXTL3, CUL4B, HMMR, S100A14, MAPK6, GLI2, EREG, KLHL2, CACNA1H, GPX4, CDH22,
ST8SIA6, TXNDC2, UNC13B, KICS2, ATP2B1, TMED7-TICAM2, CCSER1, ARHGEF19, VPS41, RBM24, EDNRA, RTN4RL1, EIF2AK1, PHLDB2, CUL5, ACTN4, REEP6, KITLG, HYOU1, TRIM59, NF2, RMDN1, KCNN4, GJA3, ATP2A3,
DDR1, ERRFI1, ZRANB1, PLPP2, LMX1B, VPS35, KCNG3, CILP2, RFX3, CRLF1, RTL8A, GLT8D2, IPO7, PABIR2, MRPS18C, CCNP, UNK, EML2, ZDHHC20, TBC1D9, ZIC2, RNF182, CDC50A, LMTK3, ENDOD1,
VRK2, COMT, TMEM171, EHF, IRAG1, UBE2R2, CD44, BANK1, KANK3, BDKRB2, HMCN1, DLG1, TNFRSF18, MAGEA2B, GPR143, CAV1, OR51B4, HSP90B1, LIMS1, ZFR, ST3GAL5, DSE, SSX2IP, PCOLCE2, PRKAR1A,
ABTB3, MRPL42, MOSPD1, NDC1, UACA, SERINC3, GLIPR2, VTI1A, HMGB3, NT5C2, BBS5, SKAP1, CD46, CHEK2, FOLR2, CFH, PGAP2, KIF23, CCIN, C14orf132, UBAC2, FGFR2, SORD, HEPH, UBE2E2,
PROM2, PRSS35, SH3RF1, ELOA, DDX42, OR51B6, GABARAPL1, PTPN13, DENND3, APBB2, MYOM3, SLC20A1, UBA2, B4GALT5, BZW1, PRR11, FTH1, EHBP1, ANO1, ADGRA3, HS3ST5, ANXA10, SSTR5, ZNF304, GSTO2,
MAGEA9, MTM1, LRIF1, MAOA, TSPAN5, TOMM20, DLX4, HEXIM1, AMOTL1, NFE2L3, EIF4B, GPRC5A, TRIM10, ITPRID2, CHSY1, KRT23, TUBB3, MLXIPL, ANKEF1, VANGL1, MYH10, ISL2, RNF141, CDK5RAP2, SRP72,
PPP1R1C, SP6, SLCO4C1, NECTIN3, PSAT1, TOP1, RHOBTB3, SFXN1, INPP5F, IFITM3, COASY, PPP3CA, SLTM, VCL, ITGA2, CUEDC1, SH3RF2, KLF6, RPS6KB1, GTF2H3, COL18A1, FOXC1, SEC23A, PDE9A, ZNF518A,
TFCP2, ITGA6, EDAR, FUT8, FANCD2, FKBP1B, MAPK4, MYEOV, MVP, CHSY3, SPATS2, DAPP1, PTPRK, SYMPK, UBFD1, PTEN, SLC22A17, CYP2S1, MPP7, TGFBR2, VWA1, KHDRBS3, DHX29, SLC35F3, MPZL3,
CPNE8, PRIMA1, ITSN1, SERTAD4, TAF4B, CLDND1, OR51I1, STC2, CIRBP, LIN7A, PTMS, CD109, ZNF778, MYOF, ARPP19, ECHDC3, RDH11, TNFRSF21, WDFY1, ARHGEF16, NUCKS1, ENPP4, STARD4, OLFM1, NCAPG,
NR2F1, KALRN, A4GALT, CCDC47, SERPINE2, NKG7, ZNF518B, MRGPRF, LHX6, RAB31, HR, DHRS3, EIF4G1, RTL5, ERI1, ARHGAP12, SYNCRIP, ZBTB7B, CGN, GPSM2, CNNM2, MTUS1, DPYSL3, RRP15, PLEKHA1,
ANKRD6, SHROOM3, ACSL3, DDHD2, SLPI, AFAP1L1, ARHGAP18, SCFD1, PSPH, IMPACT, PCDH1, BIRC7, MMS19, BMP4, KCNQ2, HLA-DRB1, OSTC, ESD, CLDN7, MBNL1, PSTPIP2, TCEA2, NRAS, MAGEA9B, STXBP4,
MPRIP, PTK2B, TRPM2, MYO6, TRPC1, RNF128, ESYT2, ADGRV1, TLL1, ISYNA1, TRIM47, EFNB2, DUSP28
